Organism: Homo sapiens
Source: Harmonizome dataset NIBR DRUG-seq U2OS MoA Box Gene Expression Profiles
Set type: drug perturbation
Association: gene-drug perturbation associations by differential expression of gene following drug perturbation
Measurement: gene expression by RNA-seq

Increased expression (6):
MYL2, MTHFD1, RPS28, RPL37, RPS18, RPL35

Decreased expression (12):
- QRICH1 (glutamine rich 1)
- NRIP3 (nuclear receptor interacting protein 3)
- METTL9 (methyltransferase 9, His-X-His N1(pi)-histidine)
- ASPM (assembly factor for spindle microtubules)
- TIPRL (TOR signaling pathway regulator)
- SRSF3 (serine and arginine rich splicing factor 3)
- NEIL3 (nei like DNA glycosylase 3)
- SEC22C (SEC22 homolog C, vesicle trafficking protein)
- E2F6 (E2F transcription factor 6)
- CCNG2 (cyclin G2)
- ZNF655 (zinc finger protein 655)
- CHCHD1 (coiled-coil-helix-coiled-coil-helix domain containing 1)

Gene list: AA-01-XV28_1uM
Dose=1uM, 5-Benzoyloxy-1(2H)-isoquinolinone, Poly(ADP-ribose)polymerase-2 (PARP-2) Inhibitors targeting PARP2 (Novartis, 659976)
Link: https://pubchem.ncbi.nlm.nih.gov/compound/659976
